# BRD-K48744855

Organism: Homo sapiens
Source: Harmonizome dataset LINCS L1000 CMAP Chemical Perturbation Consensus Signatures
Set type: small molecule perturbation
Association: gene-small molecule associations by differential expression of gene following small molecule perturbation
Measurement: gene expression by L1000 assay

Increased expression (35):
PLCB3, CISD1, PSD3, OXSR1, AIRE, GLUD1, CHSY1, NLRP2, CRYBB2, CDCP1, ALPG, PIGB, PAK2, CAPZA1, HEATR1, GOLM1, AQP6, MTERF3, CKAP4, MRPL34, PRLH, CPB1, TMEM45A, TMSB4Y, SH2D4A,
TAT, PROCR, PROP1, SHC3, GLO1, S100A5, CDC42, VAMP4, FOXP3, KRT3

Decreased expression (51):
MRPS2, VDAC1, HOXA5, MAS1, TARBP1, DLGAP2, ACAP1, CHMP4A, STAT5B, MS4A5, ECHS1, DUSP13B, CDH2, RAVER2, GSTM5, OGG1, GATD3, IFNA5, AKR1B10, ASB4, SNHG20, NTNG1, SLC22A2, TXNL4B, ATP1A2,
PGC, PPIEL, SEC23IP, BTG4, TAAR2, HNRNPA3P1, SNX29P2, ALDOA, HDAC6, ZBTB7C, PCDHA2, TRHR, MMS19, C11orf21, HOXA2, MARCHF6, EXOC3, SLC7A4, NPHP1, ANKHD1, PNN, AFF2, ITGB8, TMEM260, TUBA1B,
DGKG
